CRCGN015_HEPG2_48H:I20
Homo sapiens, Harmonizome dataset Carcinogenome Chemical Perturbation Carcinogenicity Signatures

thiotepa 32.96 um perturbation at 48 h in HEPG2 (Carcinogenome)

Set type: small molecule perturbation
Association: gene-small molecule perturbation associations by differential expression of gene following small molecule perturbation
Measurement: gene expression by L1000 assay

Increased expression (7):
- CHMP6 (charged multivesicular body protein 6)
- CBR3 (carbonyl reductase 3)
- CCNF (cyclin F)
- BDH1 (3-hydroxybutyrate dehydrogenase 1)
- LRPAP1 (LDL receptor related protein associated protein 1)
- DDB2 (damage specific DNA binding protein 2)
- ADAT1 (adenosine deaminase tRNA specific 1)

Decreased expression (6):
CNDP2 PPP2R3C AKR7A3 AKR7A2 DDX10 MT1X
